# AB-22-AI49_1uM

Organism: Homo sapiens
Source: Harmonizome dataset NIBR DRUG-seq U2OS MoA Box Gene Expression Profiles
Set type: drug perturbation
Association: gene-drug perturbation associations by differential expression of gene following drug perturbation
Measurement: gene expression by RNA-seq

Dose=1uM, Arbaclofen, GABA(B) Agonists targeting GABBR1, GABBR2 (Novartis, 44602)

Decreased expression (1):
MED10

Link: https://pubchem.ncbi.nlm.nih.gov/compound/44602
